# GPR31 knockdown 96h HCC515

Organism: Homo sapiens
Source: Enrichr library L1000 Kinase and GPCR Perturbations
Set type: genes differentially expressed after knockdown, knockout, mutation or overexpression of the named gene
Resource: https://clue.io/

Up-regulated or higher (300):
SYF2, DNAAF8, PHF2, OTOR, ZHX3, FLJ13224, SEC61A2, GUCY2C, RAB11FIP3, DDR1-DT, MVK, CHD1L, CNGB3, PCDHA5, HCRT, TAOK2, KHK, DYRK1B, IKZF5, IDH1, ATOH1, LRRC41, XYLB, KIR3DX1, ADGB,
TMC7, NIPAL2, TRIM48, ATP2C2, H2AC18, CLCN2, NABP1, B9D2, CATSPERB, AFDN, HMGCR, THRAP3, TLE6, ALPI, EXOG, KLF17P1, CRYBB3, PPP2R5A, CCDC70, WARS2, DBNDD1, HES2, ARHGAP26, GUCA2B, GPR162,
TPSG1, AMIGO2, CTDSPL, POM121L2, CDX2, PDZD7, ROM1, GLRX3, INSL6, ZNF236, KCNK10, NEU2, GPD2, TBX6, GPR32, DGCR6L, METTL16, MC1R, UPF3A, OCLM, LIMD1, VSX1, CD44, H2AC13, LHX5,
ZNF205, MAT2A, TONSL, LINC02249, HIF3A, TLL2, KNL1, NAE1, HYDIN, OR3A2, WNT8B, API5, KNOP1, NCAPD2, ATG3, PLCG1, CDKL2, PPP4R2, CHRNA4, GRIK5, ADCY6, ASCL2, MEF2D, MROH9, EIF2B4,
BCL2L10, HNRNPUL2, BTNL3, CELF3, ELP6, SNX4, NPY2R, CYB561, CIRSR, SLC28A1, PTENP1, PAOX, DBH, MBL1P, DGKE, CASP3, BFSP2, FUT6, SRPX2, CDHR5, CDK6, AVPR2, MYO5A, PSKH1, FKBP4,
AMN, ATF6B, KRT37, IDS, ERC2-IT1, BICDL1, HOXB9, ATXN7L1, KCNH1, DRC8, SYK, ADGRF1, HDAC6, MXD4, ARK2N, SEL1L, GRIK4, KCNQ4, CDKN2B, SNRNP70, VENTXP1, MMP24, ENOX2, RASA1, GABRR2,
CAPN10, IK, MAPK8IP2, MAPK8IP3, LRIT1, ATXN3, FGF23, RNASEL, POU3F3, PAQR6, MKRN3, PHF20L1, FNDC8, VIPR2, SAA3P, CEND1, LOC254896, ACOT8, PPY2P, LOC440792, HNF4A, CYP4F8, SLC7A6, ADAM20, LGALS13,
LFNG, RBMXL2, SENP5, MAPK14, EWSR1, LOC100507164, SLC67A1-AS, PTPN11, LPAL2, CRYGC, DUX1, SLC38A1, FUT5, LOC100507424, PARD6A, RMND5A, PTPN21, SYT5, CRADD, LOC79999, H2BC15, GJC2, HHLA2, AKAP4, HDAC5,
ROBO4, ABHD4, TEX13A, PSORS1C1, PRDM16, LPL, GPR45, ADCYAP1R1, TLX1, ST3GAL4, VPS13B, MOB1A, HNF1A, RGR, AGMAT, CRACDL, CHMP1B, TBX10, WASHC5, RAB40C, GRM8, CEMP1, SLC6A2, RBM5, PGP,
AP3B1, KDM5A, VPS53, ZNF484, ITCH, SULT1B1, ALDOC, TAF1B, SCRN3, SPRYD7, HNF4G, DYRK1A, ZC3H13, NCK2, HSD3B1, PAFAH1B1, DDC, DDX43, LNPEP, SIX5, ACOX1, ABCG4, TTC22, TUBGCP2, HUNK,
ONECUT2, RUNX2, MSH6, EDRF1, CNPY4, KCNC3, GIPR, EXT1, MYL10, CPLANE2, PDLIM4, RUVBL1, HCN2, FAM182B, CIAO1, PGK2, KIF1C, DCAKD, SSTR5, SATB1, LGALS4, PLXNA1, NSMCE4A, GPR22, ACKR5,
SLC18A3, MUSK, KRT23, UBXN1, SPAG11A, TREH, PRKAR1B, ANKRD40CL, GDNF, C3orf36, NGF, ASB1, KLK15, UNC93A, KRT8, CYP2A7P1, TSSK1B, ORC1, RRN3P1, LOC100130741, RAI1, ADRA1A, PRDM8, ABCA2, IGLV6-57

Down-regulated or lower (300):
ABCD4, ACTR8, ADAM29, AGO4, AGPAT4, AGR2, AMOT, APBA1, ARC, ARFIP1, ARG2, ARHGAP33, ARL4D, ATF7IP, ATP6V1D, B3GALT4, B4GALNT1, B4GALT7, BRCA1, BTF3, BTG4, BTN1A1, BTRC, C1orf50, C1QTNF1,
CAMSAP1, CAMSAP2, CCDC57, CCDC9, CCHCR1, CD40, CDC14B, CDC20, CDC25A, CDH8, CDK7, CDKL5, CDKN2D, CDON, CEACAM21, CENPO, CEP72, CERNA1, CFAP74, CHAT, CHRNA10, CLUL1, CNOT2, COLEC10, COPS7A,
COX10, CPA2, CRYBB2P1, CSRP1, CTNS, DCLK2, DGCR8, DIAPH2-AS1, DIAPH3, DKFZP434C153, DNAJC8, DPY19L1P1, DRD5, DRICH1, ECE1, EED, EEF1A1, ERICH1, EXOC6B, EYA3, FAABTP, FAM106A, FAM76A, FAM86B1, FAM86C1P,
FAM90A1, FASLG, FASTKD2, FBXW10B, FETUB, FGF16, FOXD2, FOXE3, FOXM1, FOXN1, FOXRED2, FRMD4B, FSHR, GALR1, GGA3, GH2, GNAS, GPR31, GPR75, GRK6, GRM6, GTF3C5, GUCY1B1, GYPB, HBBP1,
HCFC1, HCG4, HEMK1, HMGB1, HSPA1L, HTT, IAPP, IFNA2, IFNA21, IL22, INO80B, ITGB8, JPH2, KCNA2, KCNB2, KCND1, KCNK13, KCNMB2, KDM4D, KHSRP, KIF18B, KIF5A, KLHL22, KLHL29, KLHL35,
KRT36, KRT84, KTN1, LAP3, LHB, LINC01711, LOC441204, LPCAT3, LRAT, LRFN3, LRRC8E, LY6G5C, MC3R, MDM2, MED27, MED8, METTL25B, METTL2B, METTL5, MGC2889, MMP27, MNX1, MOS, MRPL20, MRTFA,
MSH4, MTOR, MVB12B, MYL12A, MYOG, NAA80, NAGLU, NCLN, NKAIN1, NLGN4Y, NME1, NOC4L, NOCT, NOL7, NOP14-AS1, NOX3, NPAP1, NPRL3, NR6A1, NRF1, NUDT7, NUP188, OPN1SW, OR10H2, OR12D3,
OR1F1, OR2W1, OR5I1, OR6A2, OSBPL10, OVOL2, PANK4, PAX8, PBOV1, PCBD1, PDHA2, PIAS4, PIP5K1C, PLEKHM1, PLEKHS1, PLOD3, POLE, POLR1HASP, POU6F1, PPP1R3A, PPP2R5E, PPY, PREX2, PTPRJ, PVT1,
RAVER2, RBM12, RBM19, RCAN3, RDH8, RGS12, RGSL1, RNF216, RPAP1, RPL12, RPL27, RPL41, RPL7A, RPL9, RPN1, RPS10, RPS15, RPS15A, RPS24, RPS2P45, RPS3A, RPS4X, RRP1, RRP1B, RTEL1,
RTN2, SARDH, SCN7A, SEC24D, SELPLG, SETDB1, SFSWAP, SH3BP2, SHPK, SIGLEC5, SLC19A4P, SLC25A1, SLC25A6, SLC6A20, SLITRK2, SMAD1, SMARCAL1, SMC2, SMG6, SMG7, SMO, SPACA1, SPOUT1, SSX3, SSX7,
SZT2, TAAR2, TAAR3P, TAF9, TAP2, TBL3, TDRKH, TIMM17B, TMEM185B, TMPRSS15, TNFRSF1A, TNFRSF8, TNK1, TOP3A, TPI1, TPT1, TRAIP, TRMT9B, TROAP, TSHB, TTLL5, UBE2O, UBOX5, USP29, VAC14,
WDR62, WRNIP1, XCR1, ZBTB7A, ZDHHC3, ZFP36L1, ZFP37, ZFR2, ZFYVE26, ZIC4, ZNF280A, ZNF287, ZNF337, ZNF41, ZNF44, ZNF442, ZNF471, ZNF473, ZNF506, ZNF507, ZNF510, ZNF574, ZNF668, ZNF783, ZSCAN32
